Organism: Homo sapiens
Source: Enrichr library Sciplex Drug Perturbation Signatures 2025
Set type: genes differentially expressed after treatment with a drug or compound
Resource: https://jaspar.elixir.no/

Up-regulated or higher (499):
AARS1, ABL1, ABL2, ACBD6, ACLY, ACTG1, ACTR10, ADAM22, ADCY1, AGR2, AHDC1, AHNAK, AK1, ALDH6A1, ANK3, ANKIB1, ANP32A, AP2S1, AP3B1, ARF1, ARHGAP21, ARID1B, ARPC2, ARPP19, ARRDC1,
ARSD, ARSG, ATG10, ATIC, ATP13A3, ATP2B1, ATP5F1B, ATP5F1E, ATP5MC2, ATP5MF, ATP9A, ATXN7, B4GALT1, BABAM2, BARD1, BAZ2B, BCAP31, BCL2, BCL2L1, BCOR, BICRAL, BLTP3B, BRCA2, BRD2, BRF1,
BRI3BP, BRIP1, BRWD1, BSG, BTBD7, BUD23, CALCR, CALM1, CALU, CAMK1D, CATSPER2, CBFA2T2, CBR4, CBX5, CCDC12, CCDC6, CCNI, CD24, CD2AP, CDKN1B, CDPF1, CDV3, CENPB, CENPE, CENPI,
CENPP, CEP350, CERCAM, CHCHD2, CHCHD3, CLDN3, CLIC4, CLIP1, CLOCK, CLSPN, CMIP, CNIH1, CNOT2, COA1, COL12A1, COX8A, CPEB3, CPNE3, CREB1, CSDE1, CSNK1G3, CST3, CTCF, CXXC5, CYBA,
CYCS, DARS1, DDHD1, DENND1B, DHCR7, DHX34, DIP2A, DIP2B, DISC1, DLC1, DNAJC2, DPM2, DSCAM, DSPP, DTNB, DYNC1LI2, E2F6, ECPAS, EEF1A2, EEF2, EFR3A, EHBP1, EIF2AK1, ELOB, ELOVL6,
ENO1, ENSA, EPRS1, ERBB3, ESYT2, FCHSD2, FLNA, FNDC3B, FREM2, FRMD4A, FRMD5, FZR1, GAPDH, GEN1, GFRA1, GJB2, GNAS, GNB2, GOLGB1, GOLM2, GPD2, GREB1L, GRHL1, GRN, GRSF1,
GSK3B, GTF2A1, GUK1, H1-10, H3-3B, HACD3, HEATR1, HIVEP3, HLA-E, HM13, HNRNPA3, HNRNPC, HNRNPU, HNRNPUL1, HRNR, HS3ST3A1, HSP90AB1, HSPA5, HSPA9, HSPB1, HSPD1, IARS1, ID3, IDH2, IER2,
IGFBP5, IGSF3, ILF3, ILRUN, IPO7, IQANK1, IREB2, IRF2BPL, IRS1, ITFG1, IVD, JAK2, JARID2, KANSL1, KAZN, KHSRP, KIAA1217, KIF14, KIF2A, KMT2C, L2HGDH, LAMC1, LARGE1, LDLR, LGALS3,
LMCD1, LOC102724023, LOC112694756, LPP, LRRC8A, LSG1, LY6E, MALRD1, MAP4, MAST2, MAST4, MAVS, MBOAT7, MBTPS1, MED23, MELK, MKI67, MON1B, MRPL13, MSI2, MTA3, MTCH2, MTDH, MTHFD1L, MTPN,
MUC5B, MYADM, MYL12A, MYO5B, MYO5C, MYO9A, NAV2, NDUFAF6, NDUFB11, NDUFB7, NDUFS5, NECAB1, NEDD4L, NEDD8, NFATC2, NFATC2IP, NFATC3, NHERF1, NHP2, NKTR, NLN, NOL10, NPLOC4, NRAS, NRCAM,
NRG3, NSD1, NT5C3A, NUCB2, NUCKS1, NUDCD3, NUDT3, NUP214, OGA, PABPC1, PARD3B, PARD6B, PAWR, PCYT1A, PDCD4, PDIA3, PDPR, PFDN5, PFN1, PGR, PGRMC1, PHACTR2, PHB2, PHF14, PHGDH,
PHTF1, PIGT, PIK3R1, PKM, PKP4, PLEC, PLXND1, PMPCA, POGZ, POLR1D, POTEF, PPIA, PPM1D, PPM1H, PPP1CA, PPP1R13B, PPP3CA, PPP6R3, PRDM2, PREX1, PRICKLE2, PRKCSH, PRKDC, PRKRIP1, PRLR,
PRMT5, PRNP, PRR11, PRR14L, PRRC2C, PSMB7, PSMD1, PTBP3, PTPRF, PTTG1IP, PUM3, PURB, QSER1, RAB10, RAB11FIP1, RAB31, RAB5A, RABGAP1, RABGAP1L, RACK1, RALY, RANBP2, RB1, RBM3, RBPMS,
RC3H1, RFX2, RFX3, RMP64, RNF168, RO60, RPL10A, RPL11, RPL12, RPL13A, RPL14, RPL15, RPL18, RPL18A, RPL19, RPL21, RPL30, RPL31, RPL34, RPL35, RPL35A, RPL36, RPL36A, RPL37, RPL37A,
RPL38, RPL39, RPLP0, RPLP1, RPLP2, RPS11, RPS12, RPS15, RPS16, RPS17, RPS18, RPS19, RPS2, RPS20, RPS21, RPS23, RPS24, RPS25, RPS27, RPS27A, RPS29, RPS3, RPS5, RPS6, RPS7,
RPS8, RPS9, RPSA, RSL1D1, RSL24D1, RYBP, S100A10, SAP130, SCAF8, SCAMP1, SCAMP2, SCMH1, SCUBE2, SDC4, SDK1, SEC11A, SEC62, SEC63, SEMA3C, SERBP1, SET, SETX, SGCG, SGMS1, SH3BP5,
SHANK2, SHTN1, SIDT1, SIL1, SKIL, SKP1, SLC1A5, SLC24A3, SLC25A1, SLC25A13, SLC25A29, SLC25A5, SLC6A14, SLC7A2, SLC7A6, SLC9A8, SMYD4, SPAG9, SPC25, SPTLC2, SPTSSB, SQLE, SRD5A3, SRRM2, SSR1,
ST8SIA4, STT3B, SULF2, SUMF1, SYNE2, TAC4, TACSTD2, TAOK1, TAPBP, TASP1, TBC1D12, TBC1D9B, TFF1, TGOLN2, THOC2, TIPARP, TM7SF3, TMBIM6, TMED10, TMED8, TMED9, TMEM131, TMEM150C, TMSB10, TMX4,
TOMM6, TP53, TPD52, TPD52L1, TPM1, TPM4, TRA2A, TTC19, TUFT1, TXNIP, TXNL4A, U2SURP, UBE2E2, UBE2O, UBE2Z, UBR5, UBTF, USP22, USP34, USP42, USP7, UTRN, VCL, VHL, VPS72,
WASF2, WSB1, WWC3, XIAP, YEATS2, YME1L1, YWHAB, YWHAQ, YWHAZ, ZBTB38, ZFAND3, ZFYVE9, ZHX2, ZHX3, ZKSCAN1, ZMYM4, ZNF106, ZNF12, ZNF217, ZNF407, ZNF618, ZNF638, ZNF703, ZRANB3

Down-regulated or lower (499):
ATP6V1A, DAG1, RRBP1, SND1, KMT2A, SLC38A9, VAPB, ZFC3H1, CHFR, KNL1, PCNT, UGCG, BFAR, LSM14A, TCF25, HERC6, ASH1L, MARK3, STAU2, ZER1, LLGL2, MGA, EPHA6, CUEDC1, CA4,
RIGI, RNASEH1, JAK1, USP9X, WASHC5, LGALS12, IGFBP4, PSMC4, LETMD1, GPC6, PTPRK, CSTF3, CRTC3, WRN, LPCAT1, TMEM245, XBP1, FAM13B, FA2H, MTMR14, ITCH, ANKS1B, ZNRF3, MICU1, FBXL17,
BCAS3, PRKD2, HSDL2, LAPTM4B, TPR, RNF115, HNRNPH1, R3HDM2, IGF1R, SLC75A1, SMYD3, DHDDS, CDC42SE2, BTAF1, PDS5B, SLC35E1, EPHA4, SP100, GLYR1, PMEPA1, EPB41L5, SFPQ, TRAM1, IDI1, ERCC3,
ORC4, PSMD6, ATP6V0E1, ZNRF1, MCCC2, ERBB4, BMPR1B, FAM20B, NALF1, ATP2C1, GTF3C4, PDLIM7, COG6, ADIPOR2, EMB, ATXN2, RUFY1, FBXW5, CTSD, DENND1A, NCOA6, VMP1, PIAS1, GSN, CLTC,
DIAPH1, SYTL2, THADA, RMND1, VPS54, ABHD17C, USP32, CD44, MRPS34, PRP4K, CDK6, SURF1, MCM4, ANKRD17, SUPT16H, TSC22D2, PTRH2, VTI1A, MTIF2, SHROOM3, KDM5B, PBX3, RTN3, G3BP1, FBH1,
ZBTB2, PPP2R5E, DTWD2, BICDL1, CYP1B1, ZSWIM6, GATAD2B, ARHGAP35, TAMM41, CREBBP, ITPR2, TMCC1, TIAM2, RUNX1, CLSTN2, CASK, CDKAL1, ANP32B, FOXO3, RBBP6, SRGAP1, CRYBG1, ADCY9, KATNIP, AKAP9,
GLG1, SETD5, RAD51B, NRBP1, EVI5, SIPA1L2, AGO3, CRADD, NOL11, BMPR2, CNNM2, RPN1, PRKG1, SLC35B2, GPR137C, RAD51C, FBXO11, RIPK1, MAPKAPK2, SARS2, UBC, ARHGAP24, RFWD3, PIEZO1, TSC22D1,
KANK2, SKA2, SLC19A2, PARVA, PLXNA4, TCF7L2, EFHC1, PI4KA, PPP1R10, VAV2, EPS15L1, KCNK6, H2AC6, ANO10, CYB561, EXT1, ARHGEF4, TAF3, SFMBT2, SLC12A2, SMARCD2, PDIA6, DCDC2, RBL2, LRSAM1,
SPOPL, SUGP2, STX6, SCRN1, CAMK2G, MTOR, TCF3, SEC31A, CTNND2, AUH, HECTD4, CDC50A, TMEM63A, WAC, KRT18, CAPZB, SCLT1, CAPRIN1, FOXO1, DCTN4, EXOC4, EEIG1, CNOT6, EIF2AK2, REEP3,
ADNP, STARD13, SENP6, SVIL, DPM1, FUT8, MSH2, MCM7, CDK7, STK38, RUNDC1, ACSL3, TSPAN15, PARP14, PRIM2, RBM39, HERC2, N4BP1, LGALS3BP, RBM15, TLE1, UGGT1, GOLPH3L, RPS6KB1, SLC39A11,
CARM1, TPD52L2, VPS35, ARRB1, NR2F2, TANC2, NSD2, APPBP2, KYNU, NBEAL1, STAT1, SPIRE2, PSMD2, GSE1, SCAI, KRT19, LRIG1, CELSR2, ACBD5, GLCCI1, RHOBTB3, MAN1A2, ARID4B, ACTN4, KTN1,
ZMYM2, NOVA1, ABCC5, TRUB2, NCOA3, CLTA, SSR3, DTWD1, SMIM14, CDH18, PPM1E, TRPS1, PMP22, AIFM1, ACACA, GPC1, TAF4, ABR, TRIP12, TRIM33, STX5, CUX1, RAD54B, INPP4B, ISG15,
ZNF207, SLC9A7, ATP1A4, PPP2R5A, HDAC2, RAB6A, ASPM, IFI27, ARID2, FANCA, CD59, CFAP44, USP24, USP33, PIP4K2A, SFXN5, CTTNBP2NL, CHD6, INTS2, ROCK1, PIGN, PLEKHA7, ADAM10, DHRS7B, DYNC1H1,
LYN, ETFA, SEC23A, ABCA5, MYH14, ARHGEF10L, TBC1D9, MDGA2, C1QBP, CSPP1, TMTC2, RGS6, CD164, FGF12, TNRC6A, LRBA, RCOR1, PPIB, SAMD12, SBF2, TNKS, THSD4, PACS1, ATP5MG, POM121,
MBOAT1, SRPK2, BRAF, RHEB, IFI6, ZNF652, NRIP1, RAPGEF2, MYO6, LRP1B, NFX1, PLPP1, DDX55, ANKRD11, TSPAN14, GPATCH8, ZMYND8, DDAH1, CYRIB, MUSK, SYNGR2, PSMA4, CCND1, P4HB, NDUFS4,
CMC2, UGDH, SCFD1, MAML3, PRRC2B, ZNF592, SAMHD1, HERC4, FBXO34, TRAPPC8, KCNK1, GLE1, HS3ST5, QKI, CHD9, DTNA, MNAT1, RTN4RL1, WWOX, POM121C, ESR1, NUMB, WDR5, EXOC6B, SIPA1L3,
AMZ1, PRDM4, AKAP8L, IFITM3, TACO1, UBQLN1, NFAT5, POLA1, PTPRJ, TMEM164, TOM1L2, HNRNPF, SUPT6H, KMT2E, CLASP1, SP3, ZNFX1, DCPH1, PDZRN3, DICER1, NUP160, RANBP10, PPM1G, G2E3, VDAC2,
COG5, GTF2I, ACTN1, DNAJC1, KHDC1, HACD2, NECTIN2, GPRC5A, UBR3, CSTPP1, PHIP, RASSF8, FIGN, MLLT10, PSPC1, EIF3E, GRB2, TUBD1, HELZ2, UBE2L3, GATA3, KMT5B, PPP1R12B, MAP2K1, MED13,
TTC6, LRRFIP2, SOS1, GOLGA4, TRIM37, MACROD2, LIN54, SMARCC1, PRXL2A, ATP1B1, KPNA6, ARID1A, MKLN1, PROSER2, MAPT, PARD3, IWS1, ASCC3, ST7L, MAP4K3, GALNT10, ZC3H13, CHAF1A, UBAC2, NIPBL,
BCAS4, PPP6R2, RAD9A, LRIG2, SAMD1, PIK3CB, HMCN1, ZFHX3, THEM6, CMTM8, BTRC, NHS, PROC, DCAF7, SIPA1L1, RC3H2, BRCA1, ADAR, CALCOCO2, MARK2, SYT12, KIF21A, RRM1, DDX6

Set: MCF7 BARICITINIB 1ΜM 24H
